Set: CPC016 A549 6H-jak3 inhibitor v-10.0
Species: Homo sapiens
Database: Enrichr library LINCS L1000 Chem Pert
Set type: genes differentially expressed after treatment with a drug or compound
Resource: https://clue.io/

Up-regulated or higher (150):
AAGAB, ACAA2, ACD, ACTB, ADRA1A, AGPAT1, ANKRA2, ANKRD12, APEH, ARID4B, ATP1B1, B9D2, BBS4, BCAR3, BRD3OS, BTN3A3, CCDC86, CCHCR1, CCNE2, CCR1, CD4, CDC14A, CDH3, CEP104, CEP76,
CFAP68, COPS7B, COPZ1, CPD, CYTH1, DBI, DDX28, DICER1, DTNA, DUSP6, EDEM1, EHBP1, ETS1, FASTKD5, FBXO9, FRMPD1, GFAP, HAVCR1, HMOX1, HNRNPA3, HSPG2, HTR5A, HUNK, HUS1, IDH3B,
IFFO1, IFNA2, IFT81, IGF1R, IGHM, IGHMBP2, IGKC, IL13RA1, IL16, IL22RA1, INPP4A, INTS9, IPO9, ITGA2B, ITGB1BP1, ITPR1, JAKMIP2, JPT2, JUN, KATNA1, KDM4A, KDM5B, LAMB4, LDLRAP1, LMO4,
LPCAT4, LSM14A, MAP2K2, MARS1, MEIS3P1, MLEC, MPZL1, MT1G, MTMR7, MYCBP2, NBR1, NCR3, NOS2, NPEPL1, NPHP4, NPRL3, NPY, NR0B1, NR0B2, NRP1, NUDT18, NUDT21, OGFOD1, OGT, PATJ,
PCBD1, PCNA, PDK3, PGAM1, PHKA1, PIGF, PKLR, POLR2I, POU3F1, PPFIBP2, PPIA, PPP2R5B, PRPF18, PRPSAP2, PTMA, PTPN22, PWP1, PYGL, RASGRP2, RBKS, REEP4, RGS9, RPA1, RREB1, SFI1,
SFN, SHTN1, SLC27A3, SLC30A3, SOS2, SRSF11, TAF4, TANC2, TAOK2, TAPBPL, TBC1D1, TBC1D16, TBC1D9B, TM4SF1, UBE3C, USP15, WNT7A, WSB1, WSB2, XK, YIPF1, ZKSCAN5, ZNF10, ZNF821, ZNF83

Down-regulated or lower (87):
- CCNL2 (cyclin L2)
- ALDH4A1 (aldehyde dehydrogenase 4 family member A1)
- CTNND1 (catenin delta 1)
- SMC4 (structural maintenance of chromosomes 4)
- PTGS1 (prostaglandin-endoperoxide synthase 1)
- CALCB (calcitonin related polypeptide beta)
- ATP2A3 (ATPase sarcoplasmic/endoplasmic reticulum Ca2+ transporting 3)
- IDE (insulin degrading enzyme)
- GABRA4 (gamma-aminobutyric acid type A receptor subunit alpha4)
- APOC4 (apolipoprotein C4)
- GATA3 (GATA binding protein 3)
- PVRIG (PVR related immunoglobulin domain containing)
- ATF4 (activating transcription factor 4)
- DNAJC22 (DnaJ heat shock protein family (Hsp40) member C22)
- FAM120A (family with sequence similarity 120 member A)
- BRCA2 (BRCA2 DNA repair associated)
- COL8A1 (collagen type VIII alpha 1 chain)
- NR2C2 (nuclear receptor subfamily 2 group C member 2)
- PSMC6 (proteasome 26S subunit, ATPase 6)
- DHRS2 (dehydrogenase/reductase 2)
- ALDH6A1 (aldehyde dehydrogenase 6 family member A1)
- EVPL (envoplakin)
- CNTNAP1 (contactin associated protein 1)
- GP2 (glycoprotein 2)
- SIKE1 (suppressor of IKBKE 1)
- DPY19L2P2 (DPY19L2 pseudogene 2)
- ADCK2 (aarF domain containing kinase 2)
- PUM2 (pumilio RNA binding family member 2)
- GABRP (gamma-aminobutyric acid type A receptor subunit pi)
- SGF29 (SAGA complex associated factor 29)
- IGL (immunoglobulin lambda locus)
- ATRX (ATRX chromatin remodeler)
- HHEX (hematopoietically expressed homeobox)
- PLXNA1 (plexin A1)
- FAM163A (family with sequence similarity 163 member A)
- GOLPH3L (golgi phosphoprotein 3 like)
- ADPRH (ADP-ribosylarginine hydrolase)
- CEBPE (CCAAT enhancer binding protein epsilon)
- DNAJC4 (DnaJ heat shock protein family (Hsp40) member C4)
- DMP1 (dentin matrix acidic phosphoprotein 1)
- B3GALT1 (beta-1,3-galactosyltransferase 1)
- AJAP1 (adherens junctions associated protein 1)
- BIN1 (bridging integrator 1)
- ERLIN1 (ER lipid raft associated 1)
- GPATCH8 (G-patch domain containing 8)
- CIB2 (calcium and integrin binding family member 2)
- C2 (complement C2)
- GGA1 (golgi associated, gamma adaptin ear containing, ARF binding protein 1)
- APOOL (apolipoprotein O like)
- E2F4 (E2F transcription factor 4)
- DEPDC5 (DEP domain containing 5, GATOR1 subcomplex subunit)
- CYB5B (cytochrome b5 type B)
- DLG3 (discs large MAGUK scaffold protein 3)
- EEF1G (eukaryotic translation elongation factor 1 gamma)
- ESRRA (estrogen related receptor alpha)
- GHITM (growth hormone inducible transmembrane protein)
- EEF1D (eukaryotic translation elongation factor 1 delta)
- AMZ2 (archaelysin family metallopeptidase 2)
- PLXDC1 (plexin domain containing 1)
- NREP (neuronal regeneration related protein)
- CDHR1 (cadherin related family member 1)
- DENR (density regulated re-initiation and release factor)
- DNAJC16 (DnaJ heat shock protein family (Hsp40) member C16)
- DSCR4 (Down syndrome critical region 4)
- TNFRSF4 (TNF receptor superfamily member 4)
- ABHD5 (abhydrolase domain containing 5, lysophosphatidic acid acyltransferase)
- ADD3 (adducin 3)
- DNPH1 (2'-deoxynucleoside 5'-phosphate N-hydrolase 1)
- DNAH17 (dynein axonemal heavy chain 17)
- SIRT5 (sirtuin 5)
- WDR26 (WD repeat domain 26)
- EIF1B (eukaryotic translation initiation factor 1B)
- GDI2 (GDP dissociation inhibitor 2)
- ESS2 (ess-2 spliceosome associated protein)
- PRB1 (proline rich protein BstNI subfamily 1)
- AP3S2 (adaptor related protein complex 3 subunit sigma 2)
- CASP10 (caspase 10)
- CYP1A1 (cytochrome P450 family 1 subfamily A member 1)
- AKR1C1 (aldo-keto reductase family 1 member C1)
- FH (fumarate hydratase)
- GNG11 (G protein subunit gamma 11)
- KNOP1 (lysine rich nucleolar protein 1)
- ASGR2 (asialoglycoprotein receptor 2)
- ADAMTS2 (ADAM metallopeptidase with thrombospondin type 1 motif 2)
- DHRS7B (dehydrogenase/reductase 7B)
- RAB27A (RAB27A, member RAS oncogene family)
- QTMAN (queuosine-tRNA mannosyltransferase)
